CRCGN014_HEPG2_3H:I18
Homo sapiens, Harmonizome dataset Carcinogenome Chemical Perturbation Carcinogenicity Signatures

4-(1-methyl-2-oxohydrazino)-1-(3-pyridinyl)-1-butanone 20.11 um perturbation at 3 h in HEPG2 (Carcinogenome)

Set type: small molecule perturbation
Association: gene-small molecule perturbation associations by differential expression of gene following small molecule perturbation
Measurement: gene expression by L1000 assay

Increased expression (24):
- PPARG (peroxisome proliferator activated receptor gamma)
- CXCL2 (C-X-C motif chemokine ligand 2)
- MLLT11 (MLLT11 transcription factor 7 cofactor)
- GPER1 (G protein-coupled estrogen receptor 1)
- RFNG (RFNG O-fucosylpeptide 3-beta-N-acetylglucosaminyltransferase)
- ABCC5 (ATP binding cassette subfamily C member 5)
- ADRB2 (adrenoceptor beta 2)
- ST3GAL5 (ST3 beta-galactoside alpha-2,3-sialyltransferase 5)
- STK10 (serine/threonine kinase 10)
- RPL39L (ribosomal protein L39 like)
- PNKP (polynucleotide kinase 3'-phosphatase)
- NOTCH1 (notch receptor 1)
- NFATC3 (nuclear factor of activated T cells 3)
- SFTPB (surfactant protein B)
- IDE (insulin degrading enzyme)
- TBC1D10C (TBC1 domain family member 10C)
- UBQLN2 (ubiquilin 2)
- CHN1 (chimerin 1)
- USP6NL (USP6 N-terminal like)
- NOL3 (nucleolar protein 3)
- TBP (TATA-box binding protein)
- PACSIN3 (protein kinase C and casein kinase substrate in neurons 3)
- CHEK2 (checkpoint kinase 2)
- RRS1 (regulator of ribosome synthesis 1)

Decreased expression (14):
- LDHD (lactate dehydrogenase D)
- CCNB2 (cyclin B2)
- PPP2R5E (protein phosphatase 2 regulatory subunit B'epsilon)
- SLC7A5 (solute carrier family 7 member 5)
- SLC35F2 (solute carrier family 35 member F2)
- IARS2 (isoleucyl-tRNA synthetase 2, mitochondrial)
- ZDHHC6 (zDHHC palmitoyltransferase 6)
- ST6GALNAC2 (ST6 N-acetylgalactosaminide alpha-2,6-sialyltransferase 2)
- PLK1 (polo like kinase 1)
- TLR4 (toll like receptor 4)
- WASHC4 (WASH complex subunit 4)
- CCNB1 (cyclin B1)
- EIF5 (eukaryotic translation initiation factor 5)
- OXA1L (OXA1L mitochondrial inner membrane insertase)
